PHA-00851261E-3776
Homo sapiens, Harmonizome dataset CMAP Signatures of Differentially Expressed Genes for Small Molecules

Set type: small molecule perturbation
Association: gene-small molecule associations by differential expression of gene following small molecule perturbation
Measurement: gene expression by microarray

Increased expression (99):
- A2M (alpha-2-macroglobulin)
- AADAC (arylacetamide deacetylase)
- ACSM3 (acyl-CoA synthetase medium chain family member 3)
- AFF1 (ALF transcription elongation factor 1)
- AGBL3 (AGBL carboxypeptidase 3)
- ALPK3 (alpha kinase 3)
- ALPP (alkaline phosphatase, placental)
- ARHGEF15 (Rho guanine nucleotide exchange factor 15)
- ARID5A (AT-rich interaction domain 5A)
- BAGE (B melanoma antigen)
- BCAM (basal cell adhesion molecule (Lutheran blood group))
- CADM4 (cell adhesion molecule 4)
- CASP2 (caspase 2)
- CCDC70 (coiled-coil domain containing 70)
- CD33 (CD33 molecule)
- CDHR2 (cadherin related family member 2)
- CDK2 (cyclin dependent kinase 2)
- CEMIP (cell migration inducing hyaluronidase 1)
- CIZ1 (CDKN1A interacting zinc finger protein 1)
- CNKSR2 (connector enhancer of kinase suppressor of Ras 2)
- CNPY4 (canopy FGF signaling regulator 4)
- COQ8B (coenzyme Q8B)
- CPEB3 (cytoplasmic polyadenylation element binding protein 3)
- CRAT (carnitine O-acetyltransferase)
- CRHR2 (corticotropin releasing hormone receptor 2)
- CSF1R (colony stimulating factor 1 receptor)
- CSF2 (colony stimulating factor 2)
- CYP2A6 (cytochrome P450 family 2 subfamily A member 6)
- DHX34 (DExH-box helicase 34)
- DOP1B (DOP1 leucine zipper like protein B)
- EGFL7 (EGF like domain multiple 7)
- EPB41L4A (erythrocyte membrane protein band 4.1 like 4A)
- ESR1 (estrogen receptor 1)
- EXOSC1 (exosome component 1)
- EYA3 (EYA transcriptional coactivator and phosphatase 3)
- FGF4 (fibroblast growth factor 4)
- FSCN2 (fascin actin-bundling protein 2, retinal)
- FYB1 (FYN binding protein 1)
- GBP1 (guanylate binding protein 1)
- GFRA1 (GDNF family receptor alpha 1)
- GNL3LP1 (G protein nucleolar 3 like pseudogene 1)
- GPC3 (glypican 3)
- GYG2 (glycogenin 2)
- GZMM (granzyme M)
- ICOSLG (inducible T cell costimulator ligand)
- IGF1R (insulin like growth factor 1 receptor)
- IGLL3P (immunoglobulin lambda like polypeptide 3, pseudogene)
- IL32 (interleukin 32)
- ING4 (inhibitor of growth family member 4)
- KAT8 (lysine acetyltransferase 8)
- KCNJ5 (potassium inwardly rectifying channel subfamily J member 5)
- KCNMA1 (potassium calcium-activated channel subfamily M alpha 1)
- KIR2DL1 (killer cell immunoglobulin like receptor, two Ig domains and long cytoplasmic tail 1)
- LOC284244
- LRIG1 (leucine rich repeats and immunoglobulin like domains 1)
- LTK (leukocyte receptor tyrosine kinase)
- MAP3K13 (mitogen-activated protein kinase kinase kinase 13)
- MAPK8IP3 (mitogen-activated protein kinase 8 interacting protein 3)
- MARK2 (microtubule affinity regulating kinase 2)
- MEG3 (maternally expressed 3)
- MEOX2 (mesenchyme homeobox 2)
- MMP16 (matrix metallopeptidase 16)
- NF1 (neurofibromin 1)
- NRCAM (neuronal cell adhesion molecule)
- NUMA1 (nuclear mitotic apparatus protein 1)
- OR3A3 (olfactory receptor family 3 subfamily A member 3)
- PAPPA2 (pappalysin 2)
- PCYT1B (phosphate cytidylyltransferase 1B, choline)
- PDLIM4 (PDZ and LIM domain 4)
- PGAP3 (post-GPI attachment to proteins phospholipase 3)
- PHTF2 (putative homeodomain transcription factor 2)
- PLCH2 (phospholipase C eta 2)
- POU4F2 (POU class 4 homeobox 2)
- PROC (protein C, inactivator of coagulation factors Va and VIIIa)
- PSG9 (pregnancy specific beta-1-glycoprotein 9)
- PSMB1 (proteasome 20S subunit beta 1)
- RAB6B (RAB6B, member RAS oncogene family)
- RFPL2 (ret finger protein like 2)
- RGR (retinal G protein coupled receptor)
- RND1 (Rho family GTPase 1)
- RNF208 (ring finger protein 208)
- RPL23AP53 (ribosomal protein L23a pseudogene 53)
- SCAPER (S-phase cyclin A associated protein in the ER)
- SHOX2 (SHOX homeobox 2)
- SLC8A1 (solute carrier family 8 member A1)
- SLCO2A1 (solute carrier organic anion transporter family member 2A1)
- SMO (smoothened, frizzled class receptor)
- SNCA (synuclein alpha)
- STAT2 (signal transducer and activator of transcription 2)
- STK24 (serine/threonine kinase 24)
- SYT2 (synaptotagmin 2)
- TBC1D1 (TBC1 domain family member 1)
- TBKBP1 (TBK1 binding protein 1)
- TCP10L3 (t-complex 10 like 3 (pseudogene))
- TMPRSS11D (transmembrane serine protease 11D)
- TSC22D2 (TSC22 domain family member 2)
- ULK2 (unc-51 like autophagy activating kinase 2)
- VAMP5 (vesicle associated membrane protein 5)
- ZNF287 (zinc finger protein 287)

Decreased expression (98):
A1CF, ACSS3, ADAM23, ADTRP, ARHGAP22, ARHGEF1, ATG10, AUH, BIRC7, C1orf54, C22orf46P, CAMK4, CBS, CCDC134, CD34, CES3, CNTLN, COLGALT2, DEAF1, DNAJA4, DPF3, EPB41L5, FBXL15, FBXO2, FGF23,
FLVCR2, FUZ, GABRR2, GPRIN2, H2AC16, HAAO, HIRA, HMGB3P1, HOXC11, IFNA17, IL12A, INO80D, INPP5J, ITGA10, KCNIP1, KMT5A, KRT9, LIMD2, LINC00472, LOC100286895, LRRC15, LY86, MAP3K7CL, MCTP1, METTL25B,
MGC12488, MMP2, MMP3, NDP, NEK11, NEURL1, NPM3, ODAD2, OLFML2A, OR12D2, OR7E47P, PACC1, PALM, PAQR5, PAX9, PCDHGB5, PDK4, PHF14, PICK1, PLAAT4, PLEKHF1, PLEKHO1, POLL, PPP1R3C, PRR15L,
PSMB9, R3HCC1L, RAC3, RBMS3, RIGI, RNF19A, RPH3A, RPL23AP32, SNHG3, ST6GALNAC2, STAB2, STRN, STXBP5L, TAOK1, TRIM25, TUBA4B, VGF, WT1-AS, ZNF234, ZNF528, ZNF747, ZNF778, ZNF862
